Organism: Homo sapiens
Source: Enrichr library LINCS L1000 Chem Pert
Set type: genes differentially expressed after treatment with a drug or compound
Resource: https://clue.io/

Up-regulated or higher (73):
PEG3, PLPP3, CSGALNACT1, ARID5B, MAST4, DPP4, ADAMTS5, CCNG1, RORA, ATP9A, HMGA2, RRAGD, TGFBR3, NFIB, CCN2, MYOF, THAP11, CD44, TM4SF1, CIRBP, GASK1B, PDGFC, STX1A, OPHN1, AZGP1,
VNN1, SNHG32, RPL36, TMPRSS3, MYO6, CLEC2B, SPP1, SELENOP, RASGRP1, PROM1, SOX4, DARS1, PILRB, F5, H2AC25, CCNB1IP1, SULF1, SAT1, MAN2B1, LTBP1, F2R, DLK1, IGFBP1, F13A1, TSC22D1,
HNMT, SOX9, ARHGEF3, NMT2, MMP9, DDX3Y, GLRX, ENC1, ADRB2, CAMLG, IGBP1, YPEL5, ANK3, NISCH, SPOCK1, FGF13, IRS1, AGL, IQGAP2, MEF2C, GPRC5B, VCAN, NT5E

Down-regulated or lower (70):
- MLEC (malectin)
- CYB5A (cytochrome b5 type A)
- TUBA4A (tubulin alpha 4a)
- ICMT (isoprenylcysteine carboxyl methyltransferase)
- GALE (UDP-galactose-4-epimerase)
- MYCBP (MYC binding protein)
- MTHFD2 (methylenetetrahydrofolate dehydrogenase (NADP+ dependent) 2, methenyltetrahydrofolate cyclohydrolase)
- MLLT11 (MLLT11 transcription factor 7 cofactor)
- EPHX1 (epoxide hydrolase 1)
- TK1 (thymidine kinase 1)
- ENO1 (enolase 1)
- PSAT1 (phosphoserine aminotransferase 1)
- IGKC (immunoglobulin kappa constant)
- MCM5 (minichromosome maintenance complex component 5)
- WARS1 (tryptophanyl-tRNA synthetase 1)
- LAMA3 (laminin subunit alpha 3)
- EIF4EBP1 (eukaryotic translation initiation factor 4E binding protein 1)
- YARS1 (tyrosyl-tRNA synthetase 1)
- PHGDH (phosphoglycerate dehydrogenase)
- SLC1A4 (solute carrier family 1 member 4)
- NME1 (NME/NM23 nucleoside diphosphate kinase 1)
- ID1 (inhibitor of DNA binding 1)
- NBL1 (NBL1, DAN family BMP antagonist)
- EMP2 (epithelial membrane protein 2)
- CDK2 (cyclin dependent kinase 2)
- NLRP2 (NLR family pyrin domain containing 2)
- DHCR24 (24-dehydrocholesterol reductase)
- LRRC59 (leucine rich repeat containing 59)
- SPTSSA (serine palmitoyltransferase small subunit A)
- L1CAM (L1 cell adhesion molecule)
- FEN1 (flap structure-specific endonuclease 1)
- SCD (stearoyl-CoA desaturase)
- DTL (denticleless E3 ubiquitin protein ligase adapter)
- PGAM1 (phosphoglycerate mutase 1)
- EIF5A (eukaryotic translation initiation factor 5A)
- JCHAIN (joining chain of multimeric IgA and IgM)
- HMGCS1 (3-hydroxy-3-methylglutaryl-CoA synthase 1)
- GSTP1 (glutathione S-transferase pi 1)
- SEL1L3 (SEL1L family member 3)
- KRT5 (keratin 5)
- CDH1 (cadherin 1)
- PON2 (paraoxonase 2)
- CCND3 (cyclin D3)
- PNP (purine nucleoside phosphorylase)
- TFRC (transferrin receptor)
- PHB1 (prohibitin 1)
- GGH (gamma-glutamyl hydrolase)
- PCNA (proliferating cell nuclear antigen)
- P3H2 (prolyl 3-hydroxylase 2)
- ATP1B1 (ATPase Na+/K+ transporting subunit beta 1)
- MSMO1 (methylsterol monooxygenase 1)
- CYCS (cytochrome c, somatic)
- CHEK2 (checkpoint kinase 2)
- RRM2 (ribonucleotide reductase regulatory subunit M2)
- NEFL (neurofilament light chain)
- EBP (EBP cholestenol delta-isomerase)
- SLPI (secretory leukocyte peptidase inhibitor)
- POLE2 (DNA polymerase epsilon 2, accessory subunit)
- CDC6 (cell division cycle 6)
- ASNS (asparagine synthetase (glutamine-hydrolyzing))
- P4HA2 (prolyl 4-hydroxylase subunit alpha 2)
- DDIT4 (DNA damage inducible transcript 4)
- FOLR1 (folate receptor alpha)
- HNRNPAB (heterogeneous nuclear ribonucleoprotein A/B)
- BNIP3 (BCL2 interacting protein 3)
- RGS1 (regulator of G protein signaling 1)
- CYP4B1 (cytochrome P450 family 4 subfamily B member 1)
- ZWINT (ZW10 interacting kinetochore protein)
- OPN3 (opsin 3)
- SNRNP25 (small nuclear ribonucleoprotein U11/U12 subunit 25)

Gene set: LJP005 HS578T 24H-GDC-0980-1.11
